Set: LJP007 HEPG2 24H-XMD-885-10
Species: Homo sapiens
Database: Enrichr library LINCS L1000 Chem Pert
Set type: genes differentially expressed after treatment with a drug or compound
Resource: https://clue.io/

Up-regulated or higher (15):
ZBTB35, EGR1, AACS, YBX3, RSRP1, NEAT1, DMAC2L, G6PD, H1-2, GPNMB, SNX7, PDGFC, DST, PYCARD, SQSTM1

Down-regulated or lower (39):
- JCHAIN (joining chain of multimeric IgA and IgM)
- SPP1 (secreted phosphoprotein 1)
- SORBS2 (sorbin and SH3 domain containing 2)
- RBM34 (RNA binding motif protein 34)
- MAL (mal, T cell differentiation protein (MAL blood group))
- CA12 (carbonic anhydrase 12)
- CD24 (CD24 molecule)
- SOX4 (SRY-box transcription factor 4)
- MALL (mal, T cell differentiation protein like)
- IGKV1-5 (immunoglobulin kappa variable 1-5)
- TPBG (trophoblast glycoprotein)
- TF (transferrin)
- YWHAE (tyrosine 3-monooxygenase/tryptophan 5-monooxygenase activation protein epsilon)
- MZB1 (marginal zone B and B1 cell specific protein)
- PENK (proenkephalin)
- FZD6 (frizzled class receptor 6)
- VTCN1 (V-set domain containing T cell activation inhibitor 1)
- VCAN (versican)
- PCDH9 (protocadherin 9)
- TSPAN4 (tetraspanin 4)
- SET (SET nuclear proto-oncogene)
- CYCS (cytochrome c, somatic)
- CXCL14 (C-X-C motif chemokine ligand 14)
- TM4SF1 (transmembrane 4 L six family member 1)
- IGLJ3 (immunoglobulin lambda joining 3)
- CCNB1 (cyclin B1)
- LYRM1 (LYR motif containing 1)
- PON2 (paraoxonase 2)
- PPP1R3C (protein phosphatase 1 regulatory subunit 3C)
- SLC39A8 (solute carrier family 39 member 8)
- ANXA1 (annexin A1)
- IFRD2 (interferon related developmental regulator 2)
- HBB (hemoglobin subunit beta)
- UGP2 (UDP-glucose pyrophosphorylase 2)
- NTRK2 (neurotrophic receptor tyrosine kinase 2)
- RBP4 (retinol binding protein 4)
- KRT8 (keratin 8)
- GPC3 (glypican 3)
- ANK2 (ankyrin 2)
